# AC-35-JA42_0.1uM

Organism: Homo sapiens
Source: Harmonizome dataset NIBR DRUG-seq U2OS MoA Box Gene Expression Profiles
Set type: drug perturbation
Association: gene-drug perturbation associations by differential expression of gene following drug perturbation
Measurement: gene expression by RNA-seq

Dose=0.1uM, Terbutaline, beta2-Adrenoceptor Agonists targeting ADRB2 (Novartis, 5403)

Increased expression (2):
- INSL4 (insulin like 4)
- CDKN3 (cyclin dependent kinase inhibitor 3)

Decreased expression (16):
RPL18 GUK1 RPS19 LMNA TAGLN RPS28 CST3 RPS5 C19orf33 MYL9 PDLIM1 TNNI3 MFGE8 PHPT1 TIMM17B GPC1

Link: https://pubchem.ncbi.nlm.nih.gov/compound/5403
